Organism: Homo sapiens
Source: Harmonizome dataset CM4AI KOLF21J CRISPRi Gene Perturbation Atlas
Set type: gene perturbation
Association: gene-gene perturbation associations by differential expression of gene A following perturbation of gene B
Measurement: gene expression by RNA-seq

Increased expression (229):
GARIN1A, GDF9, IRF8, EHBP1L1, SH2D6, BNC1, HES3, NR1I3, LEF1, MUSTN1, MIA, SPMIP11, SERPIND1, OR2D2, CPLX4, TMC2, EYA4, H4C12, F2RL2, LOXL4, RPS21-DT, CCNA1, CX3CL1, ZPLD1, OR5P3,
CRISP1, RRAD, COL19A1, CCNB3, HCRTR1, INHBC, TM4SF20, SSTR1, INHBA, UCN, SGCG, CAPNS2, IL5RA, S100A2, COL15A1, CRYGA, ETV2, CYP4Z1, STAP1, CLCF1, CD180, METTL21C, KHDC3L, F7, PROB1,
GJB3, LRRC55, GDNF, RSPO3, CIITA, TAS2R1, MYCT1, TNIP3, TWIST1, RBM33-DT, SPATS1, ELFN2, ARX, PLG, OTOF, GPR34, RD3, FIMP1, GDPD4, PLPP4, ELOA2, NOTCH2NLB, PRRT1B, ZNF593OS, RHEX,
EZHIP, HOATZ, CFAP299, CFAP97D1, CFAP99, SPATA22, CFC1, LY6K, CATSPER3, CLEC3A, MAGEB2, TIMD4, DMP1, PCDHA2, ACTL10, CD300LG, LIPJ, TLR7, CCDC121, GCSAM, MAGIX, ZNF705D, SYT15, IL16, ABCB11,
WNT9B, GLIPR1L2, CDKN2A, WEE2, MBOAT4, KCNF1, PSKH2, GABRR1, DRD2, IL1B, RGCC, TEX12, FAM135B, ADAM2, SEBOX, KAZALD1, PCDHGB2, APLNR, TEKT2, OXGR1, OR56A4, CXCR5, CTAGE9, LRRIQ3, PRPH,
PTPN22, LY96, KCNA2, CPN2, GBX2, PPP1R27, NPY2R, PDK4, LY6G6C, OR52N5, NKX6-2, MOG, CD247, ITGB4, CRYBA1, GFRAL, GPR62, PRTN3, SOSTDC1, IDI2, NCR3, ITGAL, ADIRF, FCN3, TMPRSS13,
BOLL, TMPRSS12, CD80, CETP, KCNJ15, CROCC2, PLGLB1, NUTM2F, CHRM4, SDSL, MSTN, R3HDML, PAG1, POPDC2, AOC1, PF4V1, ITGA8, PYHIN1, IFI16, RAB3A, SKAP1, DBF4B, FCER1G, CHL1, PCDHB16,
C2orf72, NDUFS2, MRPL20, FAM151B, WDR1, DYDC2, N4BP2L2, HSPD1, C1orf56, PTPRZ1, RWDD2A, ULK3, KLHL9, ILF2, TSHR, NFE2, MMP20, COQ5, FASTKD4, TMEM132D, IZUMO2, HEMK2, KIF25, SULT6B1, MST1,
NPB, RIN1, ZFP69B, KMT2D, GM2A, COMMD5, SLC29A4, TRAM1, C1orf159, AKAP13, RBP1, DLC1, SLC25A38, MRPL17, NMT2, ZNF700, GRM5, ERVMER34-1, UBE2R2, CLDN19, AKR7A2, CUL4A, NPW, FBXO46, MANF,
EXOSC10, CCDC61, EMC9, METTL9

Decreased expression (98):
- MAOB (monoamine oxidase B)
- TP53TG5 (TP53 target 5)
- HNRNPA1L2 (heterogeneous nuclear ribonucleoprotein A1 like 2)
- ALOX12B (arachidonate 12-lipoxygenase, 12R type)
- DUSP28 (dual specificity phosphatase 28)
- HSD3B7 (hydroxy-delta-5-steroid dehydrogenase, 3 beta- and steroid delta-isomerase 7)
- MMP19 (matrix metallopeptidase 19)
- GDF15 (growth differentiation factor 15)
- SFN (stratifin)
- GABRQ (gamma-aminobutyric acid type A receptor subunit theta)
- FCGR2A (Fc gamma receptor IIa)
- ZFP3 (ZFP3 zinc finger protein)
- CRYGS (crystallin gamma S)
- PARP15 (poly(ADP-ribose) polymerase family member 15)
- ADAMTS18 (ADAM metallopeptidase with thrombospondin type 1 motif 18)
- PCDHGA12 (protocadherin gamma subfamily A, 12)
- CLDN14 (claudin 14)
- MRO (maestro)
- YY2 (YY2 transcription factor)
- PAX6 (paired box 6)
- FAM131B (family with sequence similarity 131 member B)
- ABCC9 (ATP binding cassette subfamily C member 9)
- SLC35D3 (solute carrier family 35 member D3)
- KCNG2 (potassium voltage-gated channel modifier subfamily G member 2)
- SAMD11 (sterile alpha motif domain containing 11)
- VSTM5 (V-set and transmembrane domain containing 5)
- IL1A (interleukin 1 alpha)
- ITGB3 (integrin subunit beta 3)
- OR2F1 (olfactory receptor family 2 subfamily F member 1)
- CATSPERZ (catsper channel auxiliary subunit zeta)
- CALHM3 (calcium homeostasis modulator 3)
- MEIS1 (Meis homeobox 1)
- PENK (proenkephalin)
- OR4D1 (olfactory receptor family 4 subfamily D member 1)
- SEL1L2 (SEL1L2 adaptor subunit of SYVN1 ubiquitin ligase)
- MZB1 (marginal zone B and B1 cell specific protein)
- UCMA (upper zone of growth plate and cartilage matrix associated)
- SOX15 (SRY-box transcription factor 15)
- TRIM69 (tripartite motif containing 69)
- AMOT (angiomotin)
- ASTN2 (astrotactin 2)
- ADM2 (adrenomedullin 2)
- GLI2 (GLI family zinc finger 2)
- FKBPL (FKBP prolyl isomerase like)
- CA2 (carbonic anhydrase 2)
- QDPR (quinoid dihydropteridine reductase)
- RCAN3 (regulator of calcineurin 3)
- SYCE2 (synaptonemal complex central element protein 2)
- ARL15 (ARF like GTPase 15)
- THADA (THADA armadillo repeat containing)
- PTEN (phosphatase and tensin homolog)
- SLC46A1 (solute carrier family 46 member 1)
- TRPC6 (transient receptor potential cation channel subfamily C member 6)
- PIK3IP1 (phosphoinositide-3-kinase interacting protein 1)
- HSF5 (heat shock transcription factor 5)
- RPIA (ribose 5-phosphate isomerase A)
- PAMR1 (peptidase domain containing associated with muscle regeneration 1)
- ART3 (ADP-ribosyltransferase 3 (inactive))
- PLA2G10 (phospholipase A2 group X)
- IKZF3 (IKAROS family zinc finger 3)
- MKX (mohawk homeobox)
- C2CD4C (C2 calcium dependent domain containing 4C)
- COA1 (cytochrome c oxidase assembly factor 1)
- SLC44A2 (solute carrier family 44 member 2 (CTL2 blood group))
- SANBR (SANT and BTB domain regulator of CSR)
- ATP6V1C1 (ATPase H+ transporting V1 subunit C1)
- TMEM187 (transmembrane protein 187)
- ADGRD2 (adhesion G protein-coupled receptor D2)
- ACMSD (aminocarboxymuconate semialdehyde decarboxylase)
- UVRAG (UV radiation resistance associated)
- CELF2 (CUGBP Elav-like family member 2)
- UTP3 (UTP3 small subunit processome component)
- PARP8 (poly(ADP-ribose) polymerase family member 8)
- C20orf203 (chromosome 20 open reading frame 203)
- NPIPA7 (nuclear pore complex interacting protein family member A7)
- RAMP3 (receptor activity modifying protein 3)
- GRM8 (glutamate metabotropic receptor 8)
- DDX42 (DEAD-box helicase 42)
- ATAD3C (ATPase family AAA domain containing 3C)
- RASGRF2 (Ras protein specific guanine nucleotide releasing factor 2)
- DEPDC7 (DEP domain containing 7)
- LRSAM1 (leucine rich repeat and sterile alpha motif containing 1)
- KCNAB1 (potassium voltage-gated channel subfamily A regulatory beta subunit 1)
- IGFBP7 (insulin like growth factor binding protein 7)
- KCP (kielin cysteine rich BMP regulator)
- PRMT8 (protein arginine methyltransferase 8)
- DCC (DCC netrin 1 receptor)
- ACTG2 (actin gamma 2, smooth muscle)
- NOXO1 (NADPH oxidase organizer 1)
- INSC (INSC spindle orientation adaptor protein)
- SLC12A5 (solute carrier family 12 member 5)
- MCOLN2 (mucolipin TRP cation channel 2)
- NUMB (NUMB endocytic adaptor protein)
- SPRY4 (sprouty RTK signaling antagonist 4)
- TUBB6 (tubulin beta 6 class V)
- ZFAND2A (zinc finger AN1-type containing 2A)
- PHLPP2 (PH domain and leucine rich repeat protein phosphatase 2)
- KHNYN (KH and NYN domain containing)

Gene set: ATF6B
activating transcription factor 6 beta. The protein encoded by this gene is a transcription factor in the unfolded protein response (UPR) pathway during ER stress. Either as a homodimer or as a heterodimer with ATF6-alpha, the encoded protein binds to the ER stress response element, interacting with nuclear transcription factor Y to activate UPR target genes. The protein is normally found in the membrane of the endoplasmic reticulum; however, under ER stress, the N-terminal cytoplasmic domain is cleaved from the rest of the protein and translocates to the nucleus. Two transcript variants encoding different isoforms have been found for this gene. [provided by RefSeq, Oct 2008] (NCBI Entrez Gene Database, 1388)
